Organism: Homo sapiens
Source: Enrichr library LINCS L1000 Chem Pert
Set type: genes differentially expressed after treatment with a drug or compound
Resource: https://clue.io/

Up-regulated or higher (51):
- AASS (aminoadipate-semialdehyde synthase)
- ACTB (actin beta)
- ALOX5AP (arachidonate 5-lipoxygenase activating protein)
- APMAP (adipocyte plasma membrane associated protein)
- ARHGAP12 (Rho GTPase activating protein 12)
- ARHGAP19 (Rho GTPase activating protein 19)
- ARHGAP22 (Rho GTPase activating protein 22)
- ARID4B (AT-rich interaction domain 4B)
- ASAP2 (ArfGAP with SH3 domain, ankyrin repeat and PH domain 2)
- ATP5MJ (ATP synthase membrane subunit j)
- BAZ2A (bromodomain adjacent to zinc finger domain 2A)
- BOP1 (BOP1 ribosomal biogenesis factor)
- CA14 (carbonic anhydrase 14)
- CCDC144A (coiled-coil domain containing 144A)
- CDC14B (cell division cycle 14B)
- CLCNKB (chloride voltage-gated channel Kb)
- CRAT (carnitine O-acetyltransferase)
- CST8 (cystatin 8)
- DGKE (diacylglycerol kinase epsilon)
- EHBP1 (EH domain binding protein 1)
- ENPP1 (ectonucleotide pyrophosphatase/phosphodiesterase 1)
- GYG2 (glycogenin 2)
- HLA-DRA (major histocompatibility complex, class II, DR alpha)
- HMGA2 (high mobility group AT-hook 2)
- HUNK (hormonally up-regulated Neu-associated kinase)
- IMP4 (IMP U3 small nucleolar ribonucleoprotein 4)
- KIF17 (kinesin family member 17)
- KRT31 (keratin 31)
- MAP2K2 (mitogen-activated protein kinase kinase 2)
- MEIS3P1 (Meis homeobox 3 pseudogene 1)
- MTMR7 (myotubularin related protein 7)
- MVB12B (multivesicular body subunit 12B)
- NBR1 (NBR1 autophagy cargo receptor)
- NCR3 (natural cytotoxicity triggering receptor 3)
- NFIB (nuclear factor I B)
- NOX4 (NADPH oxidase 4)
- NPEPL1 (aminopeptidase like 1)
- OSBPL7 (oxysterol binding protein like 7)
- PBX1 (PBX homeobox 1)
- PKIG (cAMP-dependent protein kinase inhibitor gamma)
- PMEPA1 (prostate transmembrane protein, androgen induced 1)
- PPIA (peptidylprolyl isomerase A)
- RPA1 (replication protein A1)
- RREB1 (ras responsive element binding protein 1)
- RTN3 (reticulon 3)
- SDC1 (syndecan 1)
- SPEN (spen family transcriptional repressor)
- TM4SF1 (transmembrane 4 L six family member 1)
- TMEM230 (transmembrane protein 230)
- VAMP3 (vesicle associated membrane protein 3)
- ZC3H7B (zinc finger CCCH-type containing 7B)

Down-regulated or lower (33):
AK4, APEX1, AQP1, ATP9A, BCKDK, BLOC1S1, CDKN1C, CDT1, CRY2, DHRS2, DNAAF2, DNASE2, DPM3, FKBP4, GAR1, GARRE1, GDI2, GJB5, HCG4, HOPX, IDUA, IKBKE, IPO9, ITGB3, KDSR,
NPAS2, PLEKHJ1, PRKACA, RENBP, RETREG2, RRN3, TGFB3, UTP25

Gene list: CPC002 VCAP 24H-h-9 dihydrochloride-10.0
